# CPC018 MCF7 6H-gitoxigenin-10.0

Organism: Homo sapiens
Source: Enrichr library LINCS L1000 Chem Pert
Set type: genes differentially expressed after treatment with a drug or compound
Resource: https://clue.io/

Up-regulated or higher (111):
- AAK1 (AP2 associated kinase 1)
- AASS (aminoadipate-semialdehyde synthase)
- ABHD5 (abhydrolase domain containing 5, lysophosphatidic acid acyltransferase)
- ACSBG1 (acyl-CoA synthetase bubblegum family member 1)
- ACTB (actin beta)
- ADAMTS7 (ADAM metallopeptidase with thrombospondin type 1 motif 7)
- ADCK2 (aarF domain containing kinase 2)
- AKR1A1 (aldo-keto reductase family 1 member A1)
- ALG12 (ALG12 alpha-1,6-mannosyltransferase)
- ANKRD12 (ankyrin repeat domain 12)
- APOC1 (apolipoprotein C1)
- APOF (apolipoprotein F)
- APOO (apolipoprotein O)
- ARHGAP19 (Rho GTPase activating protein 19)
- ARHGAP28 (Rho GTPase activating protein 28)
- ARHGEF3 (Rho guanine nucleotide exchange factor 3)
- ARIH1 (ariadne RBR E3 ubiquitin protein ligase 1)
- ASIC2 (acid sensing ion channel subunit 2)
- ATP2B1 (ATPase plasma membrane Ca2+ transporting 1)
- ATP5MJ (ATP synthase membrane subunit j)
- ATP6V0A2 (ATPase H+ transporting V0 subunit a2)
- ATRX (ATRX chromatin remodeler)
- BATF (basic leucine zipper ATF-like transcription factor)
- BCL6 (BCL6 transcription repressor)
- BHLHE40 (basic helix-loop-helix family member e40)
- BLOC1S1 (biogenesis of lysosomal organelles complex 1 subunit 1)
- BLTP1 (bridge-like lipid transfer protein family member 1)
- BOP1 (BOP1 ribosomal biogenesis factor)
- BTF3P11 (basic transcription factor 3 pseudogene 11)
- CACNA1I (calcium voltage-gated channel subunit alpha1 I)
- CAPN10 (calpain 10)
- CAPN9 (calpain 9)
- CARMIL1 (capping protein regulator and myosin 1 linker 1)
- CCL18 (C-C motif chemokine ligand 18)
- CCL19 (C-C motif chemokine ligand 19)
- CCL2 (C-C motif chemokine ligand 2)
- CCND2 (cyclin D2)
- CD81 (CD81 molecule)
- CDC14B (cell division cycle 14B)
- CDC45 (cell division cycle 45)
- CEP104 (centrosomal protein 104)
- CLCN7 (Cl-/H+ antiporter 7)
- CLN3 (CLN3 lysosomal/endosomal transmembrane protein, battenin)
- COMT (catechol-O-methyltransferase)
- COX7C (cytochrome c oxidase subunit 7C)
- CR2 (complement C3d receptor 2)
- CTRL (chymotrypsin like)
- CYP3A7 (cytochrome P450 family 3 subfamily A member 7)
- CYP51A1 (cytochrome P450 family 51 subfamily A member 1)
- DDX28 (DEAD-box helicase 28)
- DHPS (deoxyhypusine synthase)
- DNAI2 (dynein axonemal intermediate chain 2)
- DNTTIP2 (deoxynucleotidyltransferase terminal interacting protein 2)
- DTNB (dystrobrevin beta)
- EGFR (epidermal growth factor receptor)
- EIF4B (eukaryotic translation initiation factor 4B)
- ENPP1 (ectonucleotide pyrophosphatase/phosphodiesterase 1)
- EPS8L1 (EPS8 signaling adaptor L1)
- F8 (coagulation factor VIII)
- FBXO21 (F-box protein 21)
- FCER1G (Fc epsilon receptor Ig)
- GCAT (glycine C-acetyltransferase)
- GCLC (glutamate-cysteine ligase catalytic subunit)
- GDPD5 (glycerophosphodiester phosphodiesterase domain containing 5)
- GMFB (glia maturation factor beta)
- GSTM1 (glutathione S-transferase mu 1)
- GTF2E2 (general transcription factor IIE subunit 2)
- HCG4B (HLA complex group 4B)
- HLF (HLF transcription factor, PAR bZIP family member)
- HNRNPL (heterogeneous nuclear ribonucleoprotein L)
- IFNA2 (interferon alpha 2)
- IQGAP1 (IQ motif containing GTPase activating protein 1)
- ITCH (itchy E3 ubiquitin protein ligase)
- KCNK1 (potassium two pore domain channel subfamily K member 1)
- KDM3A (lysine demethylase 3A)
- KLF9 (KLF transcription factor 9)
- LAMA2 (laminin subunit alpha 2)
- LCOR (ligand dependent nuclear receptor corepressor)
- LDB1 (LIM domain binding 1)
- LOC100505650
- NEUROG3 (neurogenin 3)
- NOTCH1 (notch receptor 1)
- NPR2 (natriuretic peptide receptor 2)
- NQO2 (N-ribosyldihydronicotinamide:quinone dehydrogenase 2)
- NUDT21 (nudix hydrolase 21)
- ODAD2 (outer dynein arm docking complex subunit 2)
- OGFRL1 (opioid growth factor receptor like 1)
- P2RY2 (purinergic receptor P2Y2)
- POU5F1P4 (POU class 5 homeobox 1 pseudogene 4)
- PPIL2 (peptidylprolyl isomerase like 2)
- PPP2R5A (protein phosphatase 2 regulatory subunit B'alpha)
- PPP2R5B (protein phosphatase 2 regulatory subunit B'beta)
- PPP2R5C (protein phosphatase 2 regulatory subunit B'gamma)
- PRRC2C (proline rich coiled-coil 2C)
- PTGES (prostaglandin E synthase)
- RACGAP1 (Rac GTPase activating protein 1)
- RAD50 (RAD50 double strand break repair protein)
- SFI1 (SFI1 centrin binding protein)
- SFN (stratifin)
- SLC30A3 (solute carrier family 30 member 3)
- SPAG7 (sperm associated antigen 7)
- SPR (sepiapterin reductase)
- STUM (stum, mechanosensory transduction mediator homolog)
- TAF1A (TATA-box binding protein associated factor, RNA polymerase I subunit A)
- TBC1D1 (TBC1 domain family member 1)
- TMEM230 (transmembrane protein 230)
- TUBB3 (tubulin beta 3 class III)
- TUBB4B (tubulin beta 4B class IVb)
- USP14 (ubiquitin specific peptidase 14)
- XK (X-linked Kx blood group antigen, Kell and VPS13A binding protein)
- ZKSCAN5 (zinc finger with KRAB and SCAN domains 5)

Down-regulated or lower (59):
- ACAA1 (acetyl-CoA acyltransferase 1)
- ACOT7 (acyl-CoA thioesterase 7)
- ADA (adenosine deaminase)
- AGPAT1 (1-acylglycerol-3-phosphate O-acyltransferase 1)
- ALDH9A1 (aldehyde dehydrogenase 9 family member A1)
- ALDOA (aldolase, fructose-bisphosphate A)
- ALDOB (aldolase, fructose-bisphosphate B)
- ANKRD2 (ankyrin repeat domain 2)
- AP1M2 (adaptor related protein complex 1 subunit mu 2)
- ASB4 (ankyrin repeat and SOCS box containing 4)
- ATXN1 (ataxin 1)
- BMP8B (bone morphogenetic protein 8b)
- CACNB2 (calcium voltage-gated channel auxiliary subunit beta 2)
- CCNB2 (cyclin B2)
- CLEC1B (C-type lectin domain family 1 member B)
- CLEC2B (C-type lectin domain family 2 member B)
- COPB2 (coat protein complex I subunit beta 2)
- CYB561 (cytochrome b561)
- DICER1 (dicer 1, ribonuclease III)
- DNAJB2 (DnaJ heat shock protein family (Hsp40) member B2)
- DNAJC4 (DnaJ heat shock protein family (Hsp40) member C4)
- DTX2 (deltex E3 ubiquitin ligase 2)
- ERLIN2 (ER lipid raft associated 2)
- GABPB1-IT1 (GABPB1 intronic transcript)
- GABRR2 (gamma-aminobutyric acid type A receptor subunit rho2)
- GALR3 (galanin receptor 3)
- GATA3 (GATA binding protein 3)
- GFI1 (growth factor independent 1 transcriptional repressor)
- GNRHR (gonadotropin releasing hormone receptor)
- GPD2 (glycerol-3-phosphate dehydrogenase 2)
- H2BC8 (H2B clustered histone 8)
- HCN2 (hyperpolarization activated cyclic nucleotide gated potassium and sodium channel 2)
- HS3ST3A1 (heparan sulfate-glucosamine 3-sulfotransferase 3A1)
- HSPH1 (heat shock protein family H (Hsp110) member 1)
- IFNW1 (interferon omega 1)
- IGHM (immunoglobulin heavy constant mu)
- IPO13 (importin 13)
- JMJD7 (jumonji domain containing 7)
- KCNQ4 (potassium voltage-gated channel subfamily Q member 4)
- LYRM1 (LYR motif containing 1)
- MELK (maternal embryonic leucine zipper kinase)
- MPC2 (mitochondrial pyruvate carrier 2)
- NHLRC2 (NHL repeat containing 2)
- NRAS (NRAS proto-oncogene, GTPase)
- PRPF4 (pre-mRNA splicing tri-snRNP complex factor PRPF4)
- RAB11FIP2 (RAB11 family interacting protein 2)
- RADX (RPA1 related single stranded DNA binding protein, X-linked)
- SPRED2 (sprouty related EVH1 domain containing 2)
- TIAM1 (TIAM Rac1 associated GEF 1)
- TRIB3 (tribbles pseudokinase 3)
- TRPM3 (transient receptor potential cation channel subfamily M member 3)
- WASHC4 (WASH complex subunit 4)
- ZNF839 (zinc finger protein 839)
- ZP2 (zona pellucida glycoprotein 2)
- ZPBP (zona pellucida binding protein)
- ZSCAN12 (zinc finger and SCAN domain containing 12)
- ZSCAN16 (zinc finger and SCAN domain containing 16)
- ZYX (zyxin)
- ZZEF1 (zinc finger ZZ-type and EF-hand domain containing 1)
